Organism: Homo sapiens
Source: Harmonizome dataset LINCS L1000 CMAP CRISPR Knockout Consensus Signatures
Set type: gene perturbation
Association: gene-gene associations by differential expression of gene A following perturbation of gene B
Measurement: gene expression by L1000 assay

Increased expression (249):
BMP4, AQP3, MBOAT7, DNAJA3, KRT14, S100A2, CXCL14, PTGS2, HS2ST1, CDC20, COL4A5, ATP6V1D, IFI27, FABP4, TPD52, CCL19, RRS1, RUNX3, CXCL13, BST2, CD36, STK10, KRT17, SLC29A1, PLAT,
JCHAIN, SPRED2, KANK2, IGF1, FGFR1, HSPB1, MAN2A1, SLC20A1, SPARCL1, WDR7, MKNK1, IL32, AMIGO2, SCUBE2, DUSP5, SERPINB5, MCAM, TSC22D1, COL7A1, RAPSN, MICAL2, MTUS1, TPBG, BCHE, VOPP1,
ABCG1, CCN2, OSBPL10, CD93, ACKR1, SIK1, PMP22, IGF2BP3, FZD10, CXCL9, DSG1, LOXL2, CXCR4, TGFB1I1, DOCK9, COL4A6, CAPRIN2, VWF, TGFBI, CADM1, PLEKHA5, SLC38A1, MMP11, AQP1, COL15A1,
SFN, FSCN1, SOCS1, TNS3, CRABP2, ISG15, PIP, GZMA, TUBB6, KRT1, FSTL1, MAGEA3, TBC1D4, BRD4, KRT6A, PRF1, WLS, CDH5, ITGA3, CALML5, SPRY4, STAB1, SLC39A6, RGS13, KLF5,
CTSC, HMOX1, CHN1, ADARB1, LIMS1, CD163, SLC16A6, TEX10, COL4A1, NPEPL1, CD40, UCP2, RNF167, FZD2, PBXIP1, HSPA6, IGF1R, SLC16A1, ITGA6, LORICRIN, LAMP3, LAPTM4B, SEMA3F, PDPK1, CXCL10,
MMP2, HSPH1, FILIP1L, MFHAS1, KRT18, CCL13, SOWAHC, IGHMBP2, GJA1, PLXNA2, PAEP, IGFBP4, SERPINB4, FLNC, PLVAP, ESR1, C1QB, BCAR3, CCNA2, ACTN1, SIAH2, ENO3, DUSP7, PCSK5, COL6A2,
DIO2, OLFML2A, FOXF1, F13A1, ANKS1A, PDGFD, C1QA, PTCH1, AMMECR1, LAMA5, MSX1, GREM1, CTSA, APOD, SLC39A8, MRPS30, CCNL2, SLC23A2, ADGRF5, NAB1, KLF6, PAPOLA, LYPD3, TSEN34, RELB,
LTBP4, TYMP, IL6, CTSH, CST1, TRIM14, HSPA4L, NXN, PODXL, EZR, PIK3CD, NES, ZCCHC2, NCALD, AKAP8L, GRB10, WARS1, ACTN4, PLXDC1, NCOR2, TPM2, MCOLN1, TFF3, AHSA1, PTK7,
CD8A, TWF2, EXPH5, CHRNA1, MT1X, CLIC2, CCL18, CCL5, SRGAP3, PDLIM4, ACP5, ATP6AP1, KRT5, DUSP4, RHOBTB3, DUSP2, H2AC8, RUFY2, ALDH7A1, FMOD, ACADVL, PAX5, SPRY1, TNFRSF10B, PRAME,
PFKP, MTHFD1, ST3GAL1, STAT6, SFRP1, SLC6A8, KRT16, IDO1, PLXND1, BCAP31, COL16A1, FOSB, NAT1, KRT2, SERPINB3, RAD23B, SLAMF1, MLPH, KDSR, DHRS11, HDAC9, NAA15, MX1, FBXO11

Decreased expression (250):
WASHC4 CHI3L1 BEX1 SNAP25 F3 CYP1B1 KRT19 FIS1 POLR2D HTRA1 DEFA4 BPI CYBA S100P KCNJ16 BHLHE41 BAMBI S100A9 NPTX2 PITX3 MS4A3 OLFM4 HEBP2 IGFBP5 ADD3
DLK1 XYLT1 CEACAM8 PADI2 CLC DOK5 HBD SLC5A6 ASCL1 NEBL GAP43 ANXA3 MMP8 STMN2 APOA2 DNTT LCN2 AHSG DEFB1 CYBB CLDN10 S100A8 MNDA AFP ORM1
C14orf132 PEG3 RNF128 AKR1C2 CSGALNACT1 EHHADH SLC16A4 ELANE RARRES1 FABP7 BLNK RNASE3 TPD52L1 ALB GCA NAP1L3 AKR1C3 DNAJC6 SNCA SSPN FHL1 ELAVL4 ARMCX1 IGLL1 FGG
AUTS2 ELF3 AGT TIMM8B UCHL1 AOC1 TAGLN3 EVI2A CEBPD CES1 SORL1 TXNIP ACAT2 LGALS13 PRKCA VTCN1 HOXC6 PCNA FOLR1 SSBP2 HSBP1 ENPP4 SLC2A5 NUDT11 ID4
PRTN3 SH3GL3 SPOCK1 CEP15 CLEC5A ALOX5 BPGM FCN1 LGALS3 KIF5C LTF RCAN1 GNAS NME4 ANKRD49 LTBP1 FAM171A1 APOB CLINT1 LOX NREP MPO CAMP VCAN NUDT4
CEMIP LRRN3 PRPF4 RPL26L1 GSTM3 MPC1 RNASET2 DUOX2 CXCL12 AP1S1 SAR1B TALDO1 SLC15A2 NPY KCNK2 MAPT KRCC1 FLRT3 HNMT FGA MGAM PGLYRP1 PFDN5 SPINK1 ANXA4
TGFBR2 HPGDS LILRA2 GPN3 EIF5A ATP10A TSPO BTF3P11 COX5B SORBS2 GNG3 ITGA4 PELI2 SOX11 MAL SELL GLDC PDE4B RAB23 COX4I1 CTSG NME5 ZNF652 YIF1A CCK
MRPL23 ARPC3 KDELR3 SMAGP LEFTY1 SH3YL1 BST1 VAMP5 ARMCX2 DDX11 RPS6KA2 NR1D2 CRYAB THBS2 MRPL33 EAF2 SGCG STMN4 TP53I3 CDC42 NID2 RGS10 FPR1 SERPINB10 TBC1D8B
ATP10B GSTO1 ITIH2 IRX5 CASP2 ATP5MG COL1A2 STEAP3 ALDH4A1 PDCD4 IFT27 MAGED1 STT3A RNASE2 FOXG1 GABRP FAR2 ASS1 NHP2 ITGBL1 GRK2 ATP9A DPYD DYRK4 GSPT2
TNFAIP6 THOC7 ST18 RSL24D1 LOC283683 CSTA SRPRB HSD17B2 LTA4H ZIC1 EPX CCN5 SCD5 IDH2 TMEM47 RAB6B PTPRD PDGFRA AZU1 LGR4 AK5 DPY19L2P2 TCEAL2 EIF3F MGST3

Gene list: CMTM2
CKLF-like MARVEL transmembrane domain containing 2. This gene belongs to the chemokine-like factor gene superfamily, a novel family that links the chemokine and the transmembrane 4 superfamilies of signaling molecules. The protein encoded by this gene may play an important role in testicular development. [provided by RefSeq, Jul 2008] (NCBI Entrez Gene Database, 146225)
Link: https://ncbi.nlm.nih.gov/gene/146225
